LJP005 BT20 3H-geldanamycin-1.11
Homo sapiens, Enrichr library LINCS L1000 Chem Pert

Set type: genes differentially expressed after treatment with a drug or compound
Resource: https://clue.io/

Up-regulated or higher (53):
DNAJB9, IGKV3-20, RAD9A, IGLJ3, IGLV2-23, CRELD2, SLC4A4, CST3, SLC6A14, JMJD6, HSPA1A, DDIT3, RGS1, MANF, DUSP2, HSPH1, IGLV3-19, CXCL13, PDIA6, DNAJB1, TESC, IGHD, IGL, IGKV4-1, OXTR,
GUSBP11, FKBP11, HSP90B1, CHORDC1, CALR, HSPA5, EIF2AK3, DNAJA1, NUCB2, LRRC59, LIMA1, IGKC, IGLV1-40, IGKV1-5, HSPA6, RARRES1, HLA-DQA1, PDIA4, IGHM, SLC35B1, SERPINH1, SDF2L1, HSPA8, BAG3, PTGES,
IGLL3P, HERPUD1, TSPAN13

Down-regulated or lower (22):
- CD24 (CD24 molecule)
- CDKN2A (cyclin dependent kinase inhibitor 2A)
- DCT (dopachrome tautomerase)
- EVI2A (ecotropic viral integration site 2A)
- F2RL1 (F2R like trypsin receptor 1)
- FABP5 (fatty acid binding protein 5)
- FRZB (frizzled related protein)
- GATA2 (GATA binding protein 2)
- HES1 (hes family bHLH transcription factor 1)
- INSIG1 (insulin induced gene 1)
- KRT15 (keratin 15)
- LOXL2 (lysyl oxidase like 2)
- NFIB (nuclear factor I B)
- PEG10 (paternally expressed 10)
- RARRES2 (retinoic acid receptor responder 2)
- RPL37A (ribosomal protein L37a)
- SCGB1D2 (secretoglobin family 1D member 2)
- SCGB2A2 (secretoglobin family 2A member 2)
- SDC2 (syndecan 2)
- SPOCK1 (SPARC (osteonectin), cwcv and kazal like domains proteoglycan 1)
- TFPI2 (tissue factor pathway inhibitor 2)
- WASHC4 (WASH complex subunit 4)
